Set: LMX1B KO MOUSE GSE10516 CREEDSID GENE 84
Species: Mus musculus
Database: Enrichr library TF Perturbations Followed by Expression
Study: GSE10516
Set type: genes differentially expressed after knockdown, knockout, mutation or overexpression of the named gene
Resource: http://www.ncbi.nlm.nih.gov/geo/

Up-regulated or higher (137):
Gga2, Adamts7, Cdc20b, Gprc5b, P4ha3, Pcdh8, Aff3, Islr2, Tfap2a, Tgm4, Mpped1, Timmdc1, Madcam1, Greb1l, Pamr1, Fgf9, Prdm1, Tnc, Uchl1, Spred3, Pkdrej, Rspo1, Mctp2, Btg4, Bcat2,
Spock1, Msc, Scube1, Xist, Tlcd2, Slc15a2, Gpld1, Myog, Grifin, Zic1, Slamf9, Dlx5, Shbg, Pspn, Dmrt2, H2bc4, Rxfp2, Ncan, Igfbp5, Pou3f1, Alx4, Vwa2, Pdgfa, Vgll2, Esr2,
Fbxo41, Tac1, C1qtnf3, Pmaip1, Rin2, Cpm, Lrrn2, Tshz1, Pik3ap1, Mab21l1, Hic1, Pax9, Il20, Actc1, Kctd12, Ebf2, Galc, Wdfy1, Gpc3, Ctsk, Tmem14c, Bnc1, Chodl, Tmem178, Nxnl2,
Gdf10, Synpo2l, Meox1, Pax7, Ctnna2, Thsd4, Tmem150a, Ccn4, Col3a1, Lypd2, Sertad4, Kcnh7, Il9, Optc, Mgp, Sst, Sostdc1, Cacna1c, Ap1s3, Ccser1, Ctse, Hs3st3a1, Fmod, H4c2, Ppp1r3d,
Kcne5, Rps19, Nudt21, Setd1b, Cdh15, Rpl17, Rtl3, Cap1, Igfbp3, Stag3, Rab39b, Sim2, Stambpl1, Krt15, Ahsp, Tjp3, Myef2, Fst, Eloa, Tgfb2, Nefl, Mefv, Hoxa10, Pgm5, Rbp4,
Kcnk2, Tbx22, Fam107a, Rbp1, Cib3, Fgf18, Angptl1, Mymk, Dlx2, Frzb, Cela1, Hoxd13

Down-regulated or lower (276):
Aass, Adamts15, Adamts20, Adamts3, Adamts4, Adgrb3, Adgrl3, Adm, Afg2b, Agtr2, Akap9, Alcam, Aldh1a2, Amacr, Ang, Ankrd37, Aph1b, Apod, Aqp1, Arhgap18, Arhgap5, Arid4b, Arsj, Asap3, Atm,
Atpsckmt, Atrx, Bcl2, Bhlhe40, Bmp2, Bnip3, Brwd3, Bub1, Cadm2, Cadps2, Calb2, Casp8ap2, Cav1, Cbln4, Ccdc25, Ccdc88a, Cd38, Cd83, Cd99l2, Cenpe, Cenpf, Cenpk, Cep152, Cep170, Cep290,
Cercam, Chic1, Chrdl1, Ciart, Cited1, Clec1b, Clhc1, Cnmd, Cntln, Col12a1, Corin, Cpap, Cpq, Cpt1c, Cthrc1, Cwf19l2, Cyp27b1, Dcn, Dctn5, Dcx, Ddr2, Ddx3y, Dll3, Dmd, Dmrta1,
Dmtf1, Dock11, Dusp23, Dzip1, Ednra, Eea1, Efcab7, Egflam, Egln3, Eif3a, Emx2, Emx2os, Eno2, Epha4, Epha7, Esf1, Fam181b, Fam81a, Fgfr3, Filip1l, Fra10ac1, Fundc2, G2e3, Gap43, Gas5,
Gbe1, Gcc2, Gdf5, Gdnf, Glis3, Gmfb, Golga4, Gpc6, Gpm6a, Grem1, Gria2, Guf1, Hapln1, Haus6, Heg1, Higd1c, Hk2, Hoxb6, Hspa1b, Ier3, Imp4, Rif1, Insyn2b, Iqcc, Itga8,
Itgb8, Kantr, Kdm5d, Kera, Khsrp, Kif18a, Klf7, Klhl4, Klhl42, Lcorl, Ldha, Lmo1, Lmx1b, Lox, Lratd1, Lrrcc1, Lum, Lypd6, Lztfl1, Macc1, Marchf6, Pcm1, Mcee, Mid1, Mki67,
Mkx, Atr, Mnx1, Myo7a, Nalf1, Ncapg2, Ndel1, Negr1, Nfil3, Nipbl, Nipsnap2, Noc3l, Nog, Nol8, Npc1, Npr1, Npr3, Nrp2, Ntn1, Osbpl3, Osbpl8, Osr2, Otor, P4ha1, P4ha2,
Papss2, Pcdh7, Pdk1, Pdzrn4, Peli2, Pfdn2, Pfkfb3, Phip, Pi4k2a, Pik3r4, Pip4k2a, Pnp, Ppargc1a, Ppbp, Ppm1e, Ppp1r3c, Prdx2, Prkg1, Ptpn4, Ptprf, Ptx3, Qrich1, Ranbp6, Rarb, Rfx7,
Rock1, Rpgrip1, Rps9, Rsf1, Sacs, Saraf, Scaper, Sdc2, Sema3d, SGO2, Spp1, She, Shisa4, Shox2, Slc16a3, Slc18a2, Slc1a5, Slc2a1, Slc67a2, Slf1, Slit2, Slitrk1, Slitrk5, Smarca1, Smc2,
Smc3, Smc4, Smc5, Smc6, Sncaip, Stag2, Stk25, Stk33, Sub1, Syt13, Sytl2, Tab3, Taf15, Tafa2, Tbx18, Tbx4, Tceanc2, Tek, Tex15, Tgds, Thoc2, Tmcc3, Tmem100, Tmem106c, Tmem121,
Tmem26, Tmem45a, Tmem68, Tmtc2, Tpi1, Tpr, Trmt6, Trps1, Tug1, Usp34, Usp9x, Uty, Vcan, Vegfa, Vldlr, Vwf, Zbtb41, Zc2hc1a, Zc3h4, Zfc3h1, Zfhx4, Zfp62, Zfp638, Zmat1, Zmym2,
ZNF292
